Gene set: M-Chlorophenylbiguanide
Species: Homo sapiens
Database: Enrichr library LINCS L1000 Chem Pert Consensus Sigs
Set type: genes differentially expressed after treatment with a drug or compound
Resource: https://maayanlab.cloud/sigcom-lincs/#/Download

Up-regulated or higher (243):
COPS7A, NID1, MARCKSL1, AKAP11, NRP1, EHD3, F5, RASGRP3, WT1, PAFAH1B1, ANXA3, ESR1, TACSTD2, RNF34, EIF1B, CDK14, TCN1, HS3ST1, PRUNE1, DNASE1L3, KRT10, COL6A3, NAB1, KIAA0040, CLDN10,
PRKAR2B, SUCLG2, SLC24A3, ZBED2, MRPS33, ARMCX2, GPNMB, FCGR2B, POLE2, HLA-DOB, DAAM1, PLAAT3, GGCT, CDK7, CCR7, MLPH, RUFY3, MAFB, COG2, CCR2, GBP1, CD200, SERPINB9, PRG2, GATA6,
GALNT3, TIMM8B, POLR3K, CENPE, CALD1, EEF1E1, JCHAIN, FAP, SELL, LHFPL6, IGFBP5, MMP9, MS4A1, GCH1, MAP2K4, LMNB1, PWP1, PAEP, MYD88, C7, GRB14, IGFBP4, FIS1, SNRNP25, CPB1,
KIF20A, ORM1, HBB, CYBB, CANX, VNN1, KAZN, ALDH1A1, CCL19, TLE4, VTCN1, MYH10, CLEC10A, PTPRE, MRPS2, CEACAM5, VAMP8, MTCL1, SNRPD2, CP, SLC2A10, ATP5ME, TCL1A, STEAP3, TOP1,
LY96, RNF167, MS4A3, RBX1, TRIM22, AMMECR1, CCDC92, STX8, KDR, PNOC, C4BPA, SLC39A6, NAA15, SH3BP4, SPHK1, TSPAN5, CYP2A6, SLC27A3, SNX11, HAL, QPCT, ALOX5, CLC, S100A8, CXCL10,
POU2AF1, CYP27B1, EDEM3, DHRS1, IL1RN, TFR2, SERPINA1, IRF8, MPO, ZCCHC2, CPA3, MUC5B, S100A14, BLNK, HOXB2, STX7, CD163, ZNF83, TFF1, GAB2, CHL1, SMC3, SNRK, TBC1D9, SLAMF7,
RAB13, CRHBP, SIAH2, PLXNC1, IKZF1, LAMP3, RNASE2, CXCL9, TFAP2A, HBZ, HOXC6, PFDN2, HNMT, PRDX2, RFTN1, ANXA10, BIRC5, NAV2, CXCL13, RPS4Y1, PPIF, MNDA, PLK1, HP, CD53,
NNMT, DDX10, EHF, RAD23B, TRPS1, NPY1R, SPON1, SNAI2, GIMAP4, PLEK, COBLL1, HIRA, TGDS, PSRC1, TBC1D4, KLK10, TBL1X, ERBB2, FCN3, GZMB, GLRX5, DCN, CBFA2T3, BBOX1, IDO1,
PTS, F13A1, COLEC11, FOXO1, CSF2RB, RPIA, KDM7A, TUBB6, FCER1G, AUTS2, BAZ1A, ADAM19, TOB2, MGAT2, COL10A1, LYZ, GNAS, EDEM1, POLR1D, TJP2, SLC43A3, IRS1, PEA15, KAT2B, TDO2,
PSMD6, CEMIP, THBS2, LSM5, CD27, SMC6, IGFBP2, STUB1, JAG1, NDP, UBP1, S100A12, GSTT1, LUM, NOTCH2, VAMP1, ASNSD1, CHI3L1

Down-regulated or lower (248):
ABCB1, ABCC1, ABCG2, ABHD4, ABL1, ACTG2, ADCY3, ADGRL3, AKR1B1, AKR1B10, AKR1C1, AKR1C2, AKR1C3, ALDH3A1, AMDHD2, ANK2, APOD, AQP3, ASS1, ATF3, ATP1A2, BAG2, BCAP31, BCAT1, BDKRB1,
BIN1, BMP2, BRINP3, BSG, CA11, CAPN2, CAPN6, CCN1, CD34, CD9, CFD, CHAC1, CHGB, CHN1, CHP1, CKB, CLDN3, CLGN, COCH, COL21A1, COL9A1, COL9A2, COL9A3, COLEC12, CPE,
CPM, CRABP1, CRISPLD2, CSGALNACT1, CSRP2, CXADR, CXCL3, CXCL8, DAP, DEPTOR, DERA, DES, DHRS2, DHX40, DIO2, DLK1, DNTTIP2, DPT, DST, DUSP1, E2F2, EDN3, ELF3, ELN, ELOVL5,
EMP3, ENAH, EPS8, FABP5, FADS1, FAR2, FASTKD5, FAT1, FBLN1, FBXL12, FCGBP, FERMT1, FERMT2, FGF2, FGFR1, FHL1, FRZB, FXYD6, GABARAPL1, GAL, GAS7, GCLM, GDE1, GGT1, GNG12,
GOLT1B, GPC3, GPM6B, GRB7, GREM1, GSR, HERC5, HEXA, HLA-C, HLA-F, HMGA1, HSPB8, HTATIP2, ICAM1, ICAM2, IGF2BP3, IGFBP6, IL17RB, IL6, INA, INAVA, ITM2C, JAM2, JAM3, KRT7,
KRT8, LACTB2, LGALS1, LITAF, LPAR1, LPCAT1, LRP4, LTBP4, MAFF, MAGEA1, MAGEA3, MAGEA6, MAPKAPK5, MAST4, MATN2, MCOLN1, MCUR1, MDK, MECOM, MERTK, MFAP4, MMP19, MNAT1, MT1M, MXRA7,
MYCN, MYH11, NAP1L2, NBL1, NCOA2, NDRG1, NELL2, NGRN, NR4A1, NRCAM, NRXN2, OSR2, PABPC3, PAN2, PAQR3, PCK1, PCOLCE2, PCSK5, PDGFRL, PDZK1, PENK, PEX11A, PFKFB3, PFKL, PGAM1,
PIK3IP1, PIR, PKM, PLAGL1, PLBD1, PLCB1, PLD3, PLPP3, PLPPR1, PNMA2, PSCA, PTN, PTTG1IP, REG3A, RGS16, RNF43, ROBO1, RRAGD, SATB1, SCG2, SCG3, SCPEP1, SEMA3E, SFRP1, SLC12A7,
SLC2A3, SLC2A5, SLC38A1, SLC38A6, SLC39A8, SLCO3A1, SLIT2, SMAD3, SMAGP, SNAP25, SPAG6, SPARCL1, SPATA20, SPINK1, SPOCK1, SPRY1, SUSD5, SYNM, SYT1, TAC1, TARBP1, TCEAL9, TESK2, TGFB1, TGFBR3,
THBS4, TMEM38B, TMT1A, TNFAIP2, TP53I3, TPBG, TPM2, TPSAB1, TRIM2, TSPAN4, TSPAN8, TUBA1A, TUBB2B, UCHL1, VAT1, VEGFA, VIM, VPS28, VPS37B, VWA5A, WIF1, WLS, ZNF331
